GALNT3
Homo sapiens, CM4AI KOLF21J CRISPRi Gene Perturbation Atlas, Harmonizome

Up-regulated genes (317):
ABCC11, ABI3, ACSS1, ADGRD1, ADH1B, ADRA1D, ALDH1A2, ALK, ALKAL1, ALOXE3, AMDHD1, AMIGO2, ANAPC2, ANKRD37, ANKRD55, ANXA9, AOC1, AP5B1, APBB2, APOB, APOBEC4, ARHGAP20, ARSF, ART1, ASB4,
ASB5, ASCL2, ATP1A4, ATP2A1, ATXN1L, BAHCC1, BCLAF3, C11orf24, C18orf63, C1QTNF7, C1QTNF9, C9orf152, CAGE1, CARS1, CASQ1, CATSPERZ, CBFA2T3, CCDC17, CCDC194, CCDC71, CCDC83, CCNA1, CCR9, CD160, CD27,
CD38, CD79A, CD8B, CDH22, CDH8, CERKL, CES5A, CIMIP6, CIPC, CIST1, CLDN2, CLEC12A, CLEC4D, CLIP4, CNOT1, CNTN1, COL22A1, CPO, CRHR1, CRYGB, CSAG3, CST4, CTSO, CYB561D1, CYP2C19,
CYTH1, CYTIP, DBI, DBP, DCAF12L1, DCAF8L2, DDC, DNAJC2, DPRX, DRC12, DYNLRB2, EMCN, EP300, EPB41L2, EPX, ERVK3-1, ERVV-2, ETNPPL, ETV3L, FABP9, FAM43B, FBXO15, FBXO43, FBXO47, FCER1G,
FCN3, FETUB, FGL2, FLCN, FOXA2, FRMPD2, GABRQ, GALP, GASK1B, GBA3, GBP4, GCFC2, GDPD3, GDPD4, GFAP, GJB4, GNG8, GNRHR, GOLGA6L10, GOLGA8K, GOLGA8N, GPC1, GPR146, GPRC6A, GPT,
GPX7, GRAP, GRM2, GZMM, HAS1, HDAC10, HGD, HMX2, HSPB6, HTR6, IDUA, IER5L, IL11RA, IL12RB2, ILDR2, INHBC, INO80, IRF4, ITGAD, ITGAM, JHY, JOSD2, KCTD4, KIAA1549L, KISS1,
KLF1, KLF4, KLHL6, KRTAP5-11, KYNU, LCAT, LCNL1, LGSN, LILRB3, LMX1A, LOXL3, LRRC10B, LRRC55, LRRC63, LRRFIP1, LRRTM1, LTB4R2, LYG1, MAMDC4, MAP2K1, MAP3K6, MEOX2, METTL22, MINAR2, MINDY4B,
MLN, MROH8, MS4A4A, MUCL1, MUSTN1, MYBPC1, MYO1B, MZB1, NABP2, NAT1, NBPF8, NCR1, NEBL, NGFR, NIBAN3, NLRP10, NOX1, NPPC, NSMCE2, NTRK1, OC90, OR2A1, OXSR1, PCDH8, PCDHGA7,
PCDHGC4, PIGZ, PLET1, PLGLB2, PLN, PMP2, PNPLA1, POC1A, POTEI, POU4F1, PRL, PTGER2, PTPA, PTPN20, PTPRQ, PTX3, RABL2B, RGS22, RHPN2, RNASE4, RNF113B, RSAD2, RSPO3, RTBDN, RTL5,
RTN4RL1, RUNX3, SAG, SCD, SCIN, SCML1, SELENOM, SEMA3G, SERTM1, SGK2, SH2D1B, SH2D7, SHD, SHISA3, SIDT1, SIPA1L2, SIRAL1, SLC24A1, SLC25A16, SLC25A41, SLC26A9, SLC2A7, SLC30A10, SLC47A2, SLC51B,
SLC52A1, SLC6A1, SMIM45, SNAI2, SPATA22, SPHK1, SPMIP9, SPRED1, SPRR1B, SPRY1, STRC, STX3, SYT15, TBC1D10C, TBX21, TBX3, TEKT2, TERB1, TGFBR2, THTPA, THY1, TICAM1, TLR5, TMEM143, TMEM217,
TMEM233, TMEM235, TMEM31, TMEM82, TMEM89, TMOD1, TMPRSS12, TMPRSS3, TMPRSS5, TNR, TRDN, TRIM73, TSEN2, TSPAN5, TSPAN8, TTBK1, TTC24, TWIST1, TYRP1, UBE2Q1, UROC1, VSIR, WDFY4, WDR64, WFDC11,
WNT2, WRN, XKR6, XYLT1, ZC3H12D, ZFYVE9, ZNF136, ZNF22, ZNF222, ZNF248, ZNF33B, ZNF441, ZNF556, ZNF575, ZNF587, ZNF835, ZNF843
